Set: EMD-53998
Species: Homo sapiens
Database: Enrichr library LINCS L1000 Chem Pert Consensus Sigs
Set type: genes differentially expressed after treatment with a drug or compound
Resource: https://maayanlab.cloud/sigcom-lincs/#/Download

Up-regulated or higher (245):
GREM2, TNFAIP8, MDK, B4GALT6, EAF2, PPFIBP2, CKS2, KRT19, RAMP1, RBM47, DGKD, IARS2, LDOC1, NES, AKR7A3, SPP1, NR3C1, CILP, INAVA, CDKN2A, GPC4, HMGB3, DLK1, ISYNA1, SPINK1,
METRN, CCNG2, PPIF, PFN1, CD40, DPYSL3, SATB2, MX2, FST, TMX4, BMP2, FZD5, ESD, ATP5F1D, E2F2, CHAC1, CXCL3, SMAD7, MIF, GNAS, ARHGEF9, TRIB2, CTSK, CA2, ATP2A3,
SLC39A4, TGFB1, GJA1, TXNL1, CXCL2, SELENOW, SALL2, RTL8C, CTSZ, MXRA8, SLC25A14, CHIC2, CDC20, COMMD8, MRPS16, CCNB2, JAM3, GSTT1, HMGB1, ZSCAN18, MEOX2, CRABP1, LY96, BTK, MDFIC,
DUT, PLGRKT, KRT18, SOX4, ARPC1B, EAPP, COX7B, NR0B1, TMEM126B, GLS, SSR4, SC5D, POLG2, CD83, IFRD2, PTTG1, DSTN, GOLT1B, COLEC12, ACAA2, PIM2, LSP1, DHDDS, CD52, CYTL1,
PLAU, DACT1, EIF5B, NFKBIE, HNMT, XYLT1, P4HTM, ACP5, RASA1, PRDX4, UGP2, PGAM1, RELN, HBD, CASP10, SRC, CYP1B1, SERPINE2, STK26, MELK, RHOF, CLEC4A, CHFR, NOTCH3, MCOLN1,
SEMA4C, NID2, FPGS, TSPAN4, FABP4, MS4A1, RBM3, BANK1, MRPS12, PDGFC, LRP12, UBL3, GCHFR, MME, HLA-DQA1, LAT2, KDM5D, CST3, INHBA, ID1, ASS1, RAB25, SDF4, TFPI, HSPA8,
TNC, PPBP, ANGPT1, PON2, FOXN3, TNFRSF17, ICAM2, FN1, MBOAT7, TNS3, LIN28A, REG1A, ANPEP, TGFA, SLC16A1, VWA5A, MAGED1, JPT1, SPTSSA, FKBP11, GSAP, CCL13, LMNB1, SLC17A9, THBS2,
TMEM14B, DUSP5, IFITM1, TMEM38B, MSMO1, ADA2, PLAGL1, PRKCQ, HAPLN1, DUSP2, CXCL8, EDEM1, POU2AF1, NAP1L3, VDAC1, PPA2, LST1, NPPB, AMIGO2, COL5A2, CTNNB1, LEPR, EIF1AY, TGFBI, ARMCX5,
FABP7, TXNDC9, COL11A1, FAP, HOPX, EIF5A, VCL, TSPAN7, RALGDS, PTPRO, TOR3A, PTX3, KRT8, ISG15, PPARG, ACTB, ZNF331, GSPT2, FKBP10, TRIP6, CDC25B, PDCD10, CTSE, NKX2-1, ID3,
PPIC, BAD, LOXL1, MZB1, KRT7, VEGFA, HPGD, EFNA5, FERMT1, LCK, TMEM223, GNG11, DNMT3A, SLC4A4, TENT5C, ROBO1, BEX4, JMJD6, SLC16A5, G0S2

Down-regulated or lower (249):
ABCG1, ACSL1, AGTR1, AHNAK2, ALDH1A1, ALDH8A1, ANGPT2, APBB2, APOD, APOL3, ARG2, ARHGAP29, ARHGEF3, ARID4B, ASAP2, ASPA, ASRGL1, ATF3, AUTS2, AZGP1, BBOX1, BCAS1, BMP4, BPHL, C1QA,
C2CD2, C3, CALD1, CALML3, CAP2, CAPN2, CAPN3, CAST, CAV2, CCP110, CD14, CD163, CD44, CFI, CLU, COBL, CP, CPB1, CPD, CRISP3, CRTC3, CRYAB, CSRP2, CX3CR1, DAB2,
DACH1, DCTN4, DIPK1A, DMD, DNAJA3, DOCK9, DSG3, DUSP1, DYRK3, ECI2, EDNRA, EHBP1, EMX2, EPAS1, ESR1, EXOC5, F13A1, F2RL1, F3, FAM107A, FAM149A, FBLN5, FBXL5, FGFR2, FGFR3,
FKBP5, FNTA, GAB2, GASK1B, GATA6, GBP1, GCH1, GDF15, GLUL, GNA15, GNAI1, GPM6A, GPM6B, GPRC5B, GRB14, GRIA2, GUCY1A1, HP, HSPA4L, ICAM1, IGFBP2, IKZF1, IL33, IL6ST, IQCK,
ITGA6, ITGB1BP1, KAZN, KCNK3, KCTD12, KHDRBS3, KIF14, KIF5B, KLF5, KLK10, KLK11, KLK5, KLK6, KLK7, KRT14, KRT15, KRT23, KRT5, KRT6A, KRT6B, LARP6, LBP, LEF1, LGR5, LTF,
MAMLD1, MAOB, MAP3K5, MAP7, MATN2, MEIS1, MFAP3L, MFHAS1, MGP, MMP10, MSLN, MSX1, MT1X, MTUS1, MYLK, MYOF, MYRF, NAV3, NCALD, NCAM1, NDRG1, NEFM, NELL2, NKX3-1, NMT2,
NNMT, NPTX2, NPY, NRCAM, NRN1, NUDT9, PALMD, PAX8, PDP1, PDZD2, PEG10, PERP, PFKFB3, PI3, PKP2, PKP4, PLAT, PLLP, POLR2I, PPL, PPM1H, PPP1R16B, PRAME, PRSS21, PTGDS,
PTHLH, QDPR, RAD51C, RAPGEF5, RARRES1, RBM34, RBP1, RDX, REEP1, RET, RETREG1, RGCC, RND3, RPS6KA5, RRAS2, RUNX1, S100A8, S100A9, SCARB2, SCGB2A1, SCGB2A2, SCUBE2, SEC63, SERPINA3, SERPINA5,
SERPING1, SGK1, SLC26A2, SLC31A2, SLC3A1, SLPI, SMC1A, SNAP25, SOD2, SORBS1, SORD, SOX17, SOX9, SPARCL1, SPRR1A, SPRR1B, SPRR2B, SPRR3, ST6GALNAC2, STAB1, STK39, SV2C, SYBU, SYT1, TACSTD2,
TBC1D8, TDO2, TEX2, TF, TFF3, TGFBR2, TMEM176B, TMOD1, TNFSF10, TPD52L1, TPPP3, TRAPPC3, TRIM22, TRIM29, TXNIP, UAP1, UGT2B28, UTRN, VNN1, VSIG4, WAC, WT1, ZBED2, ZDHHC11
